Set: ALK_KD_GDS2724_105_human_DAOY medulloblastoma cells
Species: Homo sapiens
Database: Harmonizome dataset GEO Signatures of Differentially Expressed Genes for Gene Perturbations
Study: GDS2724
Link: http://www.ncbi.nlm.nih.gov/geo/query/acc.cgi?acc=GDS2724
Set type: gene perturbation
Association: gene-gene associations by differential expression of gene A following perturbation of gene B
Measurement: gene expression by microarray

Increased expression (219):
AADACP1, AANAT, ABCA8, ACOX1, ACP1, ACP2, ACTL9, AHI1-DT, AKR1C4, ALDH1L1, AMELY, AP3D1, AQP4-AS1, ARFGAP1, ARL6IP4, ARPC5, ARSD, ATG10, ATP11A-AS1, ATP5MG, B4GALT5, BHLHE41, BSG, BTNL9, CAPZA3,
CATSPER2, CCDC112, CCL19, CCNL1, CCR1, CCR7, CDK17, CDRT15, CES1P1, CHAC1, CHRD, CHRNG, CLINT1, CLIP1-AS1, COL6A5, COL7A1, COMMD9, COPS5, CPSF1, CRYGA, CSPG4, CYP2J2, CYTIP, DCLRE1C, DDIT4,
DEFB119, DMP1, EDNRB, ERH, F11R, FABP2, FAM178B, FAM9C, FGF21, FKBP11, FLJ31356, FMO1, G6PC3, GIPC1, GNAT2, GNB1, GPR84, GRPR, GSX1, H1-9P, H4C9, HERC4, HHCM, HIVEP1, HLA-DPB1,
HRES1, HRH4, HSPC081, HTR4, IGHV5-78, IGLV1-36, IGSF6, INHBE, KRT19, KRT222, KRT77, LEMD1-AS1, LIMK1, LIN28A, LINC00320, LINC00327, LINC00355, LINC00463, LINC00557, LINC00567, LINC01010, LINC01097, LINC01220, LINC01432, LINC02912,
LNCAROD, LOC100128554, LOC100128843, LOC100132686, LOC100506258, LOC100507140, LOC100507316, LOC101928167, LOC101928211, LOC101928710, LOC101929413, LOC101929586, LOC146513, LOC151484, LOC284950, LOC339593, LOC401585, LOC439951, LPIN2, LRCH3, LRSAM1, LTBP4, LTC4S, LYRM2, MACO1,
MAGEA12, MAN1A2, MED1, MID1IP1, MIOX, MIR210HG, MLC1, NAG18, NALCN, NCAPD2, NDUFV2-AS1, NOA1, NOB1, NTRK1, NUP133, NUP42, OFCC1, OGT, OR51B4, P2RX3, PANX3, PAX2, PDZD7, PEX5, PHAX,
PITHD1, PMP2, PNOC, PPIP5K1, PPP1CA, PRPF3, PSMD11, PTPRG-AS1, PTPRJ, PYDC1, PYHIN1, PYY2, RABGEF1, RARS1, RBP5, REDIC1, RGL2, RIT2, RNASEH2B, RNF13, RPL28, RPS10, SAMTOR, SBF2, SCGB1D1,
SETD5, SHQ1, SLC22A31, SLC23A1, SLC4A11, SLC7A11, SLC9A6, SNTN, SOST, SPACA1, SPRR2C, SPTLC1, SSU72L3, ST7-OT4, STARD7, STGC3, STXBP1, SUV39H2, TAMALIN-AS1, TCERG1L, TEDDM1, TENT4B, TEX29, TGIF2LY, TIPARP,
TMTC2, TP53I11, TRAM2-AS1, TRERF1, TRIB3, TRIM25, UBE2Z, UBQLN3, USP35, VNN2, VWA3A, VWCE, WHAMM, ZBTB33, ZIK1, ZNF517, ZNF572, ZNF93, ZNRF4

Decreased expression (229):
ACOT8, ADCY8, AGFG1, AGRP, AKTIP, API5, ARL1, ATP5MC2, ATP8B1, BAGE, BCL2L2, C1QBP, CBX3, CCDC158, CCDC174, CCDC54, CCDC77, CCDC91, CCR8, CD8B, CDC25B, CDRT15L2, CENPB, CHAD, CHCHD2,
CHIAP2, CHRM4, CLCA1, COL6A2, CORO1B, CTRC, CYP2D6, CYP4Z2P, DAB1-AS1, DDC-AS1, DEDD, DEFB127, DEGS1, DIO1, DNAH17-AS1, DNAJC27-AS1, DNMT3L, EGFLAM-AS4, EIF4A1, EMC1, ERLN, FAAH2, FAM153B, FAU, FBXO39,
FERMT3, FGL2, FGR, FIBP, FOXE3, FSD2, GAL3ST3, GALNT9, GCKR, GHR, GJB2, GOLM1, GPHB5, GPR162, GPR183, GRK2, GTF2A2, GTF3C6, GYPE, H4C10P, HAUS2, HAUS5, HENMT1, HJURP, HSPA9,
IFI27, IGIP, IL5, IQCH-AS1, ISX, KCNK16, KCNN4, KIAA0509, KRT27, KRT71, LCN1, LGR5, LHFPL1, LILRA3, LIMCH1, LINC00293, LINC00477, LINC00659, LINC00951, LINC00997, LINC01069, LINC01213, LINC01214, LINC01289, LINC01346,
LINC02871, LOC100130741, LOC100132167, LOC100134368, LOC100506585, LOC101927181, LOC101927650, LOC101928001, LOC101928333, LOC101928418, LOC101928446, LOC101928661, LOC101928995, LOC101929622, LOC142937, LOC145678, LOC284294, LOC284630, LOC284648, LOC285819, LOC286370, LOC340178, LOC340340, LOC647323, LOC653602,
LRRC52, LRRC8C, LRRK2, LRRN1, LY86, LYPLA1, LZTS1-AS1, MBD4, MCM5, MS4A5, MTMR8, MUC19, MYH1, MYH16, NAT2, NDUFB2, NKX2-3, NLRP8, NOL11, NOTUM, NPR1, NR1D2, OK/SW-CL.58, OPRD1, OR2F2,
OR8D2, PAPSS1, PARK7, PIK3IP1-DT, PINLYP, PLCD4, PLPP2, PNPLA8, POGLUT3, POLR2K, PPP1R37, PPP4C, PRDM10-DT, PRDM14, PRELID3A, PROZ, PSORS1C1, PTH2, PTK6, RACGAP1P1, RBM3, RBMXL2, RBPJL, RDH12, RHO,
RLIM, RP1L1, RSBN1L, RYBP, SCLY, SCN4A, SCNN1B, SDC4, SDHAP1, SELENOS, SEMA7A, SERPINA5, SERPINB2, SERPINF2, SERPINI2, SIAH1, SLAIN1, SLC25A14, SLC30A3, SLC30A6, SMIM5, SOAT2, ST7, SULT2A1, SUN3,
SYCE3, TECTB, TGFBI, THAP6, TLDC2, TMPRSS12, TNPO3, TOP6BL, TRIM17, TRIM40, TSTD1, UBQLN1, UGT1A, UNC50, UQCRC1, URGCP, USP29, VAV1, ZBED2, ZBTB8A, ZC3H14, ZC3H7A, ZNF222, ZNF232, ZNF442,
ZNF550, ZNF609, ZNF791, ZNF831
